Gene list: PRC2 Deficiency Down-Regulated Genes At 6 Mon PMID27526204
Species: Homo sapiens
Database: Enrichr library HDSigDB Human 2021
Study: PMID:27526204
Set type: gene signatures collected for Huntington's disease research
Resource: https://www.hdinhd.org/

Genes (119):
TRPC3, PDE7B, SYNPO2, GAMT, RHOBTB2, LRRC10B, RGS20, CYP2A7, RPE65, GDPD1, IVNS1ABP, NUF2, SEMA3E, LPL, GPRIN3, PTGES3L-AARSD1, RYR1, FBXO30, SLC30A10, RASD2, PHEX, DRD1, DAZL, DGKB, PMCHL1,
EZH1, RGS9, CAMKK2, TOP2A, ABI3BP, TRIM9, DUBR, CAP1, NREP, GPR155, DAZ3, HTR1D, PDE10A, CLSPN, DAZ2, MYO3B, CYP2A6, SLC10A4, TAF15, RGS4, SLC18A2, JCAD, CYP2A13, ABCD2, KCND2,
RASGRP2, BANK1, CPNE9, FANCB, TMEM229A, MTCL1, GKN3P, B3GNT2, KLHL4, NEXN, GASK1B, SERTAD4, THBS4, SEC14L3, GPX6, RXRG, COMMD1, CDADC1, GPR6, DDIT4L, GALNTL6, ANO3, MARVELD3, CCKAR, MSI2,
SYNDIG1L, P4HA1, IGHM, ACVRL1, ARHGAP33, ACTN2, DRD2, PRRG1, KAZN, KLK6, ACVR1C, IDO1, ADORA2A, AARSD1, CHRM4, AKAP9, NINJ2, CYP11A1, SLC16A7, KRT12, UNC13C, RGS7BP, DAZ1, PMCH, SLITRK2,
STK32A, INF2, KLHL1, SPRY3, HOMER1, DAZ4, DMKN, COCH, SLC35D3, SLC18A3, CHORDC1, RAMP3, UBA6, LINGO3, PMCHL2, PXDN, GCNT2, ETV1, PTGES3L
